Gene set: Ribosomal Morf4 Nbdy Wt Vs Morf4-Nbdyko Rnaseq GSE155133 1
Species: Mus musculus
Database: Enrichr library RNAseq Automatic GEO Signatures Mouse
Study: GSE155133
Set type: genes differentially expressed between conditions of a GEO RNA-seq study

Up-regulated or higher (250):
Map3k3, Epn1, Plbd2, Kmt2d, Fbrs, Wfikkn2, Wdr81, Gm12439, Mbd6, Ubr2, Tfip11, Leng8, Sipa1l3, Lfng, Sema6b, Cic, Alkbh6, Pramel12, Zfp46, Colec11, Ncor2, Agrn, Ccdc88b, Rnf167, Cbln3,
Rfx1, Slc2a4rg-ps, Sbf1, Nr1d1, Kcnq4, Gigyf1, Otud5, Cyfip2, Nppa, Amdhd2, Pskh1, Lrrc41, Arhgap23, Cplane1, Gm5148, Ezh1, Bcl9, Abca2, Gsk3a, Rsad2, Pttg1, Ndufa12, Pcbd1, Plekhg5, Ptp4a3,
Grk3, Cdc42bpb, Ctns, Gm14421, Abtb1, Smarcc2, Ago1, Snx12, Gadd45b, Cdk6, Plekhf1, Obscn, Pkd1, Adgrl1, Igtp, Cmtm7, Notch2, Sf3a2, Col11a2, Dctn1, Ankrd52, Kyat1, Tesk1, Hdac5, Per1,
Ankrd13b, Tbkbp1, Ptpn23, Maz, Gm2011, Sorbs1, Adamtsl4, Alpk3, Fbxw5, Lipe, Zswim8, Bcam, Sbk1, Pcdhga4, Mcm7, Mgrn1, Mlxip, Brpf3, Med12, Pacs1, Setd5, Chac1, Btbd2, Capn10, 9930012K11Rik,
Tmem82, Pycard, Klhl38, Pias3, Prrc2a, Setd1a, Rexo1, G6pc3, Grik5, Xntrpc, Erc1, Ubap2l, Tlcd3b, Arhgdia, Gas2l1, Sfi1, Hectd3, Synj2, Supt5, Gm2897, Ubb, Cyth1, H2-Aa, Dyrk1b, Gpr160,
Sipa1l1, Sirt2, Prickle3, Ccp110, Tcf7l1, Zdhhc8, Gm13323, Cpeb1, Dnm2, Gm13456, Gpatch8, Atoh8, Lztr1, Erf, Jag2, Rnf31, Rai1, Mid1, GM21897, Acd, Hacl2, R3hdm4, Mylip, Kif13b, Pim3,
Zfp251, Pias4, Calcoco1, Zfp687, Nfic, Shank3, Gstm6, Sympk, 9330151L19Rik, AW011738, Gpam, Kmt2e, Palm, Fbxo32, Coro6, Gm13301, Tpcn1, Gm11868, Crtc1, Gm43841, Gm9625, Zfp691, Flcn, Rfx2, Pcnt,
Gm9821, Mpc1-ps, Tbx3, Nbeal2, Csf2ra, Med15, Srrm2, Plec, Zfp335, Tmc8, Guca1b, Kdm5c, Ces5a, Cdh23, Uvrag, Hnrnpul1, Galnt15, Gak, Trim3, Tmem200b, Ube2o, Srcap, Prag1, Atxn2l, Sik2,
Spaca6, Ppp1r13l, Gm8730, Ddx27, Cad, Tjap1, Ephb1, Ift81, Irgm2, Npc1, Mnt, Bcl9l, Dis3, Gm7162, Gm21092, Ripk3, Nlrp1b, Stim1, Gm21992, Ptk2b, Smad6, Slc22a13b, Gm3696, Slc4a1, Inf2,
Pnpla2, Zfp385a, Szrd1, Snx33, Grina, Rapgef1, RP23-313J14.7, Synpo, Pxn, Caskin2, Gcn1, Xpc, Tstd2, Ptprf, Ypel3, Serpinb6b, Mcm3ap, Irx3os, Neurl4, Coro2b, Ubr4, Nelfa, RP23-154H18.2, Rasgef1b, Npc1l1

Down-regulated or lower (250):
1110059G10Rik, 5730507C01Rik, 6330409D20Rik, Aacs, Acp1, Actb, Actg1, Actr2, Adamts1, Adi1, Agpat5, Aif1l, Akirin1, Akr1c14, Ankrd23, Arf6, Arl5a, Armcx3, Armcx4, Asph, Atad1, Atp13a3, Atp5mk, B2m, Bag2,
BC002163, Bcap29, Bcl6b, Bend4, Bglap3, Bmi1, C1galt1c1, Cacybp, Cage1, Cask, Ccdc25, Ccdc68, Cd72, Cdc6, Cenpq, Cep43, Cetn2, Cetn3, Cgrrf1, Chac2, Chordc1, Prn, Clip4, Cmc2, Cmss1,
Cnbp, Cnih1, Cox20, Cpe, Crnkl1, Csgalnact2, Ctsh, Cyb5r4, Cyrib, D7Ertd443e, Dars1, Dbt, Ddah1, Depdc7, Dhrs7c, Crp, Drc8, Egln3, Eid1, Enpp4, Epc2, Epha5, Erdr1x, Erich1, Exosc1,
Fabp7, Fam89a, Fam98a, Fkbp2, Fosl2, Gcnt1, Gem, Ggct, Gk, Gm10177, Gm10247, Gm10288, GM11518, Gm13611, Gm13835, Gm14308, Gm14542, Gm15039, Gm15542, Gm17709, GM21967, Gm26712, GM28048, Gm29216, Gm3636,
Gm3755, Gm5559, Gm7206, Gm8797, Gm9843, Gng11, Grhl1, H4c9, Hccs, Hectd2, Herc3, Hsp90b1, Hspa13, Hspa5, Il1rl1, Irag2, Jam3, Kcne3, Kdelr3, Kdm7a, Klhl7, Krcc1, Lars2, Dld, Lmo4,
Lsmem1, Lypla1, Magt1, Mblac2, Mbnl1, Mboat2, Med7, Mettl25, Mgst1, Micos10, Mindy2, Mllt11, Mme, Mob1b, Mpdz, Mrc1, Mrpl1, Naip2, Nbdy, Nin, Odc1, Ogfrl1, Ostf1, Pafah1b2, Pam16l,
Pcdh18, Pcdhb11, Pcnp, Pde6a, Pdia3, Pdp1, Peli1, Pfdn4, Pkdcc, Pkia, Plekha7, Pole3, Ppic, Ppp1r14a, Ppp3ca, Prkar2a, Psg19, Ptpn4, Pwwp3b, Pxylp1, Rab4a, Rab8b, Rabggtb, Rad9b, Rbis,
Rbx1, Rcn2, Rnf128, Rnf13, Rnf138, Rnf7, RP24-560O24.2, Rpe, Rpf2, Rpl10a-ps1, Rpl29, Rpl30-ps10, Rpl36a-ps3, Rpl37rt, Rplp0, Rps15a-ps7, Rps23-ps1, Rtn4rl1, Scd2, Sdhaf4, Selenot, Serinc1, Sgpp1, Siral2, Slbp,
Slc16a10, Slc25a25, Slc33a1, Slc35a5, Slc35b3, Smim10l1, Smim15, Smpdl3b, Snap91, Snx14, Socs5, Spopl, Ssb, Sumo1, Taf7, Tank, Tbccd1, Tbx18, Tfpi2, Tfrc, Thg1l, Tlcd2, Tm4sf1, Tmed5, Tmed7,
Tmem135, Tmem47, Tmem68, Tmx4, Tox3, Tra2b, Trappc2b, Trim12c, Trpc3, Tsga10, Tspan13, Tspan3, Ttc32, Ttc7b, Tvp23b, Ube2d1, Wdr1, Wsb1, Yipf5, Zbtb35, Zdhhc20, Zfp442, Zfp654, Zfp991, Znrf2
